Organism: Rattus norvegicus
Source: Enrichr library DrugMatrix
Set type: genes differentially expressed in rat or human cells and tissues after a compound
Resource: https://ntp.niehs.nih.gov/drugmatrix/

Up-regulated or higher (305):
Rpl12, Zfp36l1, Shmt2, Psmb10, Rbp1, Nr1i2, Fgf9, Slc2a2, Tacr1, Sod1, Sult1a1, Hsd17b6, Tmed9, Ephx1, Apoa1, Xylb, C3, Tspan12, Phb2, Rnps1, Cyp1a2, Kynu, Mrpl18, Psma2, Clp1,
Cxcl11, Tgoln2, Usp14, Sypl1, Tmem150a, Pigr, Khk, Atp5mf, Hspb8, Serpina3n, Sult2a1, Tmem223, Cyp4f6, Dmgdh, Rnase4, Ei24, Bcap31, Sephs2, Col4a1, Echdc2, Degs1, C2, Rps3a, Acox2, Bzw1,
Kdelr2, Sdhb, Mat1a, Pgk1, Crot, Prdx2, Selenop, Dstn, Mal2, Glod5, Nfe2l2, Mtss1, Nifk, Pnrc1, Ufsp2, Son, Prdx1, Bsg, Cd302, Mst1, Usf2, Ndufa3, Eif4a1, Atp5pb, Uqcrc2,
Cdc50a, Fmo5, Serpina3m, Rps17, Cd14, Rpl32, Dgat2, Arap1, Rpl10, Psma6, Uba2, Pkdcc, Gamt, Psmc1, Ccl6, Cfl1, Masp1, Cd63, Timm10, Mat2b, Rpl10a, Cxcl1, Pole4, Stat3, Churc1,
Trappc13, Gckr, As3mt, Sorbs1, Gadd45a, Hsd17b10, Sar1b, Bri3, Rack1, Atp5mc3, Cox7b, Rnf139, Irf1, Pgrmc2, Tprg1l, Nme2, Upb1, Osbpl9, Auh, Rps5, Prodh2, Rad23b, Cyp1a1, Emc3, Ahcy,
Pkp2, Urah, Pon2, Dsp, Dpyd, Jagn1, Pfdn5, Immt, Psmd2, Plg, Hrg, Gstm1, Gsta3, Pttg1ip, Rab17, Sec23b, Dcxr, Tmbim6, Itih4, Tmed2, Mtarc2, Cnppd1, Fcgrt, Serpina11, Gchfr, Stmp1,
Retreg1, Cyp2f4, Ftcd, Osgin1, Fetub, Ca5a, UGT1A6, Ctsl, Tnfrsf9, Smim14, Ldha, RGD1564906, Tm4sf4, Adh1c, Btf3, Marchf6, Tmed7, Ndfip1, Lamtor4, Manf, Rsl1d1, Reep6, Cept1, Jade1, Rida,
Tpt1, Furin, Pacc1, Selenbp1, Atp6ap2, Rbm8a, Cltc, C5l1, Pigu, Tmem14c, Jam2, Cmpk1, Serpina10, Avpr1a, Nnt, Popdc2, Tsen34, Decr1, Mlycd, Rps6, Golga7, Hsbp1, Ube2g2, Urod, Slc22a7,
F10, Apcs, Lrp11, Cox5a, Plbd2, Wdr12, Pdk4, Sdhd, RGD1561181, Ssna1, Nlgn2, Dpm2, Banf1, Rps19, Rpl29, Fgb, Sptbn2, Esd, Tyrobp, LOC120101643, Hsd17b12, Scarb1, Stt3b, Hspa8, Hadhb,
Uqcrh, Haao, Itih3, Sptbn1, Psmb7, Slc22a18, Tsku, Ephx2, Pnp, C1qb, Zfand6, Azgp1, Ilk, Ldhal1, Calm2, Gnmt, Tuba1b, Hp, Rps20, Mpst, Acta2, Pbld1, Acox1, Timm13, Cops9,
Ptcd3, Lipc, Asgr1, Ehhadh, Adgra3, Serping1, Vkorc1, Aspg, Tmem9b, Acadm, Mbl1, C4bpb, C1qa, Nedd4, Adtrp, Hnrnpa1, Jtb, Nit2, Fabp1, Pef1, Unc5a, Mrps12, Cmbl, Nipsnap1, Fbxw5,
Eci3, Spp2, Acads, Pold4, Nptn, Alad, Aif1, Chchd3, Rps15, Tm9sf2, Cxcl9, Stradb, Hexa, Timm8a1, Hmgn1, Dpys, Ppif, Chpt1, Serpind1, Gc, Alb, Rheb, Gjb1, Stard10, Psme1,
Mpnd, Ugt2b15, Insig2, Atp5mc2

Down-regulated or lower (295):
Eif5, Slc37a4, Rab29, Adi1, Hacl1, Atp5mc1, Hhex, Echs1, Cp, Rdh7, Csad, Pxmp2, SULT1C1, Ghdc, Ang, Bckdhb, Wfdc2, St3gal6, Rdh16, Nrep, Pth2r, Dnpep, Atp5f1a, Acaa2, Slc40a1,
Lage3, Cops4, Dhrs1, Ywhah, Cyp3a23-3a1, Rbbp7, Cdipt, Idi1, Xirp1, Slc27a2, Cpq, Pecr, Smad5, Mogs, Cth, Snw1, Fzd5, Psme2, Klf15, Prph, Cib2, RGD1565157, Cpt2, Bkgd, Fbxo9,
Sec11a, Lcat, Lamp1, Cope, Rps11, Lrp1, Cxcl12, Sdc2, LOC685548, Puf60, Slc5a7, Ndufb8, Cyp51, Acaa1b, Mmp2, Atosa, Smpdl3a, Pemt, Hsd17b2, Cela1, Arg1, Gnb1, Katnbl1, Sod2, Mgmt,
Fth1, Selenof, Acsl4, Fmo3, Pmpca, Mfsd2a, Rdh11, Ndufa10l1, Ces1e, Ethe1, Dynlt3, Tcp1, Eef1b2, Ninj1, Spcs3, Trnt1, Clpx, Herpud1, Pawr, Abtb2, Suclg1, Pon1, Ebpl, Nsdhl, Plau,
Lrpap1, Rpl6, Akap4, Ppp1r3c, Lman1, Adora3, Vdac2, H1f0, Fbp1, Serpina3c, Mgat4b, Apoe, Rab5if, Slc22a1, Yipf1, Srrm2, Rrp7a, S100b, Isca2, Ak3, Mif, Pklr, Mrpl41, Fads2, Rhot1,
A2m, Cpb2, Mvk, Atp5f1c, Cfi, Prkd3, Faap24, Hspe1, Stbd1, Kmt2b, Sult1e1, Hspa5, Pcca, Agxt2, Dnajc9, Copz1, Rpl39, Tram1, Pabir1, Baat, Reln, Macrod1, Polr2i, Apoa5, Slc6a18,
Gdi2, Akr1a1, Cyb5a, C4bpa, Chst10, Pld2, G6pc1, Grhpr, Msmo1, Ugp2, Tmem176a, Gsta2, Hao2, Cr1l, Anapc11, Fabp7, Pccb, Tat, Map2k5, Gstt3, Copz2, Hmga2, Cyp2c6, HSD3B, Eif3g,
Swi5, Apoc1, Gbe1, Comt, Cyp7a1, Ccl22, Nptxr, Inhbe, Klf9, Ebp, Tob2, Spon2, Fads1, Pfkfb1, Ca3, Zfp354a, Pck1, Psmb3, Itm2c, Aldh3a2, Rpl18, Slc38a2, S100a16, Ciao2a, Kti12,
Depp1, Ces1c, RT1-Da, Serpini2, Glyatl2, Fcf1, Gucy1b2, Kcna2, Pgap6, Acadl, Cdo1, Ifrd1, Abat, Rarres2, Hprt1, Dnajb9, Naxd, Asic3, Cavin3, Tubb4b, Ndufa5, Ctsh, Uox, Wbp1l, Npm1,
Ubqln1, Ddc, Wbp2, Capn15, Pitpnb, Pah, Mrps5, Hadh, Psma4, Ibsp, Pdia3, Hspb3, G0s2, Cebpa, Cideb, Srsf5, Mrpl16, C9, Perp, Lypla1, Tsc22d1, Egfr, Gne, Tst, Fmc1,
Mrpl28, Pmvk, Ssr3, Tbca, C18h18orf32, Nap1l4, Dusp2, Cyp2c11, Erlin1, Adra2b, Prpsap2, Lhfpl3, Acly, Hnrnpk, Mocs1, Apoa2, Peli1, Dnase1l3, Clu, Trap1, Bach1, Sert1, Ivd, Rai14, Nit1,
Igfbp3, Acadvl, Dus1l, Dhtkd1, Pgrmc1, Ran, Txnip, Retsat, Cyp3a18, Hand1, Enpp3, Gk, Stac3, Akr1c14, CES5, Mrps23, Nr1h4, Cox14, Amfr, Orm1

Gene list: Albendazole-62 mg/kg in Corn Oil-Rat-Liver-0.25d
